# CPC010 VCAP 6H-stock1n-27488-10.0

Organism: Homo sapiens
Source: Enrichr library LINCS L1000 Chem Pert
Set type: genes differentially expressed after treatment with a drug or compound
Resource: https://clue.io/

Up-regulated or higher (77):
- AASS (aminoadipate-semialdehyde synthase)
- ADH5 (alcohol dehydrogenase 5 (class III), chi polypeptide)
- AKAP8L (A-kinase anchoring protein 8 like)
- ALDH3A2 (aldehyde dehydrogenase 3 family member A2)
- APOE (apolipoprotein E)
- ARHGAP33 (Rho GTPase activating protein 33)
- ARHGAP35 (Rho GTPase activating protein 35)
- ATP2B1 (ATPase plasma membrane Ca2+ transporting 1)
- BAG4 (BAG cochaperone 4)
- BSPRY (B-box and SPRY domain containing)
- C11orf71 (chromosome 11 open reading frame 71)
- CA12 (carbonic anhydrase 12)
- CACNG5 (calcium voltage-gated channel auxiliary subunit gamma 5)
- CCDC59 (coiled-coil domain containing 59)
- CCR2 (C-C motif chemokine receptor 2)
- CCR9 (C-C motif chemokine receptor 9)
- CD44 (CD44 molecule (IN blood group))
- CDADC1 (cytidine and dCMP deaminase domain containing 1)
- CDC25B (cell division cycle 25B)
- COL1A1 (collagen type I alpha 1 chain)
- CRISP1 (cysteine rich secretory protein 1)
- CYLD (CYLD lysine 63 deubiquitinase)
- DERA (deoxyribose-phosphate aldolase)
- DGCR11 (DiGeorge syndrome critical region gene 11)
- DICER1 (dicer 1, ribonuclease III)
- DUS1L (dihydrouridine synthase 1 like)
- EML3 (EMAP like 3)
- EN1 (engrailed homeobox 1)
- EPS8 (EGFR pathway substrate 8, signaling adaptor)
- ERGIC3 (ERGIC and golgi 3)
- FN1 (fibronectin 1)
- FRZB (frizzled related protein)
- GABRB3 (gamma-aminobutyric acid type A receptor subunit beta3)
- GRN (granulin precursor)
- H2AZ2 (H2A.Z variant histone 2)
- HIGD1B (HIG1 hypoxia inducible domain family member 1B)
- HIGD2A (HIG1 hypoxia inducible domain family member 2A)
- HIPK3 (homeodomain interacting protein kinase 3)
- HLTF (helicase like transcription factor)
- HNF4G (hepatocyte nuclear factor 4 gamma)
- HOMER2 (homer scaffold protein 2)
- HSP90B1 (heat shock protein 90 beta family member 1)
- HSPH1 (heat shock protein family H (Hsp110) member 1)
- IGHM (immunoglobulin heavy constant mu)
- IL13RA1 (interleukin 13 receptor subunit alpha 1)
- ITGA2B (integrin subunit alpha 2b)
- JPT2 (Jupiter microtubule associated homolog 2)
- KAT6A (lysine acetyltransferase 6A)
- KAT7 (lysine acetyltransferase 7)
- KHDRBS3 (KH RNA binding domain containing, signal transduction associated 3)
- KLHL21 (kelch like family member 21)
- LAP3 (leucine aminopeptidase 3)
- LILRB3 (leukocyte immunoglobulin like receptor B3)
- MELK (maternal embryonic leucine zipper kinase)
- NOTCH1 (notch receptor 1)
- NPBWR2 (neuropeptides B and W receptor 2)
- NREP (neuronal regeneration related protein)
- PHGDH (phosphoglycerate dehydrogenase)
- POLD4 (DNA polymerase delta 4, accessory subunit)
- PRY (PTPN13 like Y-linked)
- PTK2B (protein tyrosine kinase 2 beta)
- PTMA (prothymosin alpha)
- PTPN22 (protein tyrosine phosphatase non-receptor type 22)
- RBM15B (RNA binding motif protein 15B)
- REG1CP (regenerating family member 1 gamma, pseudogene)
- RNGTT (RNA guanylyltransferase and 5'-phosphatase)
- SASH3 (SAM and SH3 domain containing 3)
- SORBS3 (sorbin and SH3 domain containing 3)
- SPAG7 (sperm associated antigen 7)
- ST8SIA3 (ST8 alpha-N-acetyl-neuraminide alpha-2,8-sialyltransferase 3)
- SUB1 (SUB1 regulator of transcription)
- SYNGR3 (synaptogyrin 3)
- TLCD3A (TLC domain containing 3A)
- ZNF586 (zinc finger protein 586)
- ZNF783 (zinc finger protein 783)
- ZNHIT2 (zinc finger HIT-type containing 2)
- ZNHIT6 (zinc finger HIT-type containing 6)

Down-regulated or lower (28):
- CHML (CHM like Rab escort protein)
- COPB2 (coat protein complex I subunit beta 2)
- MAP7D1 (MAP7 domain containing 1)
- FNDC3B (fibronectin type III domain containing 3B)
- CCDC144A (coiled-coil domain containing 144A)
- DDB2 (damage specific DNA binding protein 2)
- LAMB4 (laminin subunit beta 4)
- TMT1A (thiol methyltransferase 1A)
- TAFAZZIN (tafazzin, phospholipid-lysophospholipid transacylase)
- BAD (BCL2 associated agonist of cell death)
- CPOX (coproporphyrinogen oxidase)
- ALDOA (aldolase, fructose-bisphosphate A)
- PKIG (cAMP-dependent protein kinase inhibitor gamma)
- CYP1A2 (cytochrome P450 family 1 subfamily A member 2)
- ZNF83 (zinc finger protein 83)
- PLCB3 (phospholipase C beta 3)
- CRYZ (crystallin zeta)
- ACTL7A (actin like 7A)
- CCHCR1 (coiled-coil alpha-helical rod protein 1)
- ANK2 (ankyrin 2)
- CACNB2 (calcium voltage-gated channel auxiliary subunit beta 2)
- SMNDC1 (survival motor neuron domain containing 1)
- CCNC (cyclin C)
- PLS1 (plastin 1)
- CLEC1B (C-type lectin domain family 1 member B)
- SLC26A1 (solute carrier family 26 member 1)
- DENR (density regulated re-initiation and release factor)
- ABI2 (abl interactor 2)
